POM121L2
Homo sapiens, Harmonizome dataset LINCS L1000 CMAP CRISPR Knockout Consensus Signatures

POM121 transmembrane nucleoporin like 2 (NCBI Entrez Gene Database, 94026)

Link: https://ncbi.nlm.nih.gov/gene/94026
Set type: gene perturbation
Association: gene-gene associations by differential expression of gene A following perturbation of gene B
Measurement: gene expression by L1000 assay

Increased expression (250):
RPS4Y1, PPP1R3C, PEG3, PITX3, SRPX, PCNA, GSTM3, DES, PLOD2, TLCD3A, TPM2, HBB, GNG11, TFPI, DOK5, MATN2, POLE2, GINS1, EIF1AY, HOPX, AK4, NFKBIE, AMIGO2, TCL1A, TGFBR3,
LPAR1, NUDT11, SFRP1, TNFAIP8, ITGB3BP, NXT1, ADH5, PLN, CD320, EMX2, DIPK1A, COPS4, MCUB, OLFML3, PPP2R3C, MLF1, ADIRF, C7, TXNDC9, SCG5, DLK1, LDOC1, LXN, LAMP5, PRKD1,
KDM5D, PDGFRL, PBX1, PCP4, SGCE, ITM2A, CHRDL1, PPP3CB, DCXR, SELENOW, MEIS2, GJA1, GPX7, LTB, CXCL12, PRKACB, CDKN1B, ZSCAN18, BCL11A, P3H4, SEC23A, RLIG1, GPX1, FAM162A, DNAJC12,
LOX, MMD, NANOG, HPGD, RAMP1, FASN, MYL6B, STEAP1, BCL2A1, DDX3Y, PTGER3, KLRB1, PDGFRA, LRRC17, TMEM38B, BCHE, LYZ, S100A8, TMEM14B, SLC16A4, SRGN, CA12, PRKCQ, SNRPG, NME4,
PLAAT4, PLBD1, CKS2, NSL1, COMMD8, NIPSNAP2, COL4A6, DUSP2, UGCG, TMED3, LCP1, CXCL8, KCNE4, ZBTB18, WWTR1, SERPINE2, HMGB2, PAK1IP1, ZFPM2, GBE1, CD200, CDKN2C, MYNN, ACAT2, ENPP1,
VCAM1, PLCB1, MT3, PLGRKT, LGALS13, GREB1, LILRA4, MEN1, LGMN, PLIN2, NUP54, KLHL23, REEP1, IFT52, WASHC3, HBD, FAIM, JAM2, PDLIM3, DHRS3, RPS27L, RARRES1, IL1R1, RUBCNL, HSDL2,
ABCC4, P4HA1, SIRT5, SERPINF1, HILPDA, PDZRN3, AKR7A2, COX7A1, LYRM1, RWDD1, ATRAID, ACYP2, CNN1, RPP40, ARHGAP6, HSD17B11, PPP1R1A, SRPRB, MT1M, SNCA, UBE2E1, FST, CCNG1, ZNF415, TP53I3,
HS2ST1, TMX4, S100A9, SRC, SNRNP25, MANSC1, HSPA2, MZT2A, NDUFB5, DMAC2L, NMU, FLOT1, DYRK4, PPP1R2, BMPR1A, FKBP1B, RGS4, CD69, PSMA6, LMOD1, GAS1, NQO1, MRPS10, HACD1, GPRASP1,
FHL1, FKBP3, GPN3, GNG12, CRIPT, RAD54B, HS3ST1, ACSL5, SELENOF, SORBS1, BCAS2, TFRC, SUCLG1, USP46, NVL, CD2, PKIG, STX8, PSMB9, GYPC, LGALS3, RPA3, RSL24D1, AHCY, PIGK,
UCHL1, SYNM, DPEP1, TEX30, COL9A3, TMEM126B, WTAP, APOD, GTF2H5, PPP3CA, GAP43, NDUFB6, PCLAF, AFP, SNX3, MORF4L1, TIMP4, SNRPB2, STON1, BAG2, CENPU, NUP37, H1-10, ZNF606, SCRG1

Decreased expression (250):
XIC, CHP1, SIRT3, CCN2, RB1, TNFSF10, KRT17, RCBTB2, NFATC3, CD14, MCOLN1, NEAT1, GSTA1, MAFB, MET, HSPA1A, PAK1, CCNA2, HMGCS2, ABCG1, CSF1R, APLP2, KRT14, KRT6A, CEBPB,
NBPF10, CDK5RAP3, CMAHP, GRIA2, EZR, SERPING1, MCL1, MYH9, ACTB, GANAB, SPRR1B, BRD4, KLF5, SOX4, NCF2, DAZAP2, MAN2A1, SEC14L1, C1QA, CADM1, KLF6, PELI1, NPIPA1, GABRE, SPEN,
PKD1P1, EGR2, PSAP, AHNAK, ANO1, SMC1A, CCR1, STAB1, PLXND1, SERPINA1, CD163, F13A1, CES1, TPP1, RGCC, PLEKHA1, EGR1, TMEM176B, NCOR2, TRIM29, DAPK1, NTRK2, MMP2, CA2, TPBG,
FMO3, ITGA6, KLF13, FGF9, TFF3, MEF2C, PDAP1, CXCR4, POLDIP2, TP53BP2, HTATIP2, RBMS1, TACSTD2, ARID1A, FAM120A, OXA1L, INHBA, LAMB3, ARAP1, ZKSCAN1, SCGB1A1, TAGLN, NOTCH2, RHOBTB3, GAB2,
ADGRE2, BGN, SIDT2, PGGHG, ELMO1, REEP5, MARCHF6, C5AR1, PPFIA1, EDNRB, MYO1B, KRT16, BAZ2A, STIP1, CHD7, CYP3A4, CTNNA1, ELL2, GSE1, SETD5, RUNX3, RREB1, KLF9, PRKD2, GBA1LP,
CD93, RELB, NR4A2, HBEGF, TDO2, DIAPH1, TXNRD1, H1-0, NID1, NOTCH1, MX1, CYP2C8, SLC67A1, KLF7, PLEKHB1, UCP2, SDHA, RTN2, ITGAM, ADAR, KMT2A, ACTN4, BCL6, NIPBL, IRS2,
STAT2, SAMD9, RASA4, KLF4, PICALM, RXRA, WARS1, CANX, DACH1, USP47, PILRB, SHANK2, TMEM259, TCF7L2, IGF2R, GLUL, SFTPB, PUF60, EHHADH, FAM222B, GDE1, SHC1, RDX, TIMP3, UBAP2L,
RNF44, THEMIS2, SULT1A1, JCHAIN, TGFB1, BLTP2, KRT18, EPB41L3, CYP2B6, BSG, IFI27, SC5D, FBP1, LIG4, SLIT2, ARHGEF7, EIF2AK2, PPL, YWHAH, PON3, MAGEA4, AKAP9, HMBOX1, USP9X, ZBED4,
DDX3X, RBM23, TCTA, CHD8, CERS2, CCP110, TAGLN2, IFI6, PPP5C, GPI, TYMP, ELP1, TMEM131L, GRB14, DSP, CCNL2, SPR, HSPA6, SERPINB3, FKBP2, ISG15, AKR1B10, CD55, OGT, SRPRA,
HMG20B, SH3BGRL3, RHOB, IL6R, OLFML2B, ADCY7, CD1B, UBE2Q1, DCLK1, CDC37, SRSF1, UBE4A, CDA, ACP5, IFIT1, IFI30, SUN1, IFITM2, LAMP1, NPC1, CLCA2, C3AR1, CHD4, LGALS3BP, SP2
